Organism: Homo sapiens
Source: Harmonizome dataset Tahoe Therapeutics Tahoe 100M Perturbation Atlas
Set type: drug perturbation
Association: gene-drug perturbation associations by differential expression of gene following drug perturbation
Measurement: gene expression by RNA-seq

Increased expression (100):
- PM20D1 (peptidase M20 domain containing 1)
- TXNRD1 (thioredoxin reductase 1)
- GRAMD1B (GRAM domain containing 1B)
- HSPA5 (heat shock protein family A (Hsp70) member 5)
- TFPI2 (tissue factor pathway inhibitor 2)
- AHNAK (AHNAK nucleoprotein)
- HSPA8 (heat shock protein family A (Hsp70) member 8)
- TM4SF1 (transmembrane 4 L six family member 1)
- NPM1 (nucleophosmin 1)
- HNRNPA2B1 (heterogeneous nuclear ribonucleoprotein A2/B1)
- HSP90AB1 (heat shock protein 90 alpha family class B member 1)
- EEF1A1 (eukaryotic translation elongation factor 1 alpha 1)
- WWOX (WW domain containing oxidoreductase)
- PDE4D (phosphodiesterase 4D)
- ASPH (aspartate beta-hydroxylase)
- DYNC1H1 (dynein cytoplasmic 1 heavy chain 1)
- RAD21 (RAD21 cohesin complex component)
- SPTBN1 (spectrin beta, non-erythrocytic 1)
- HNRNPU (heterogeneous nuclear ribonucleoprotein U)
- HNRNPH1 (heterogeneous nuclear ribonucleoprotein H1)
- APP (amyloid beta precursor protein)
- RPL4 (ribosomal protein L4)
- ERRFI1 (ERBB receptor feedback inhibitor 1)
- YWHAE (tyrosine 3-monooxygenase/tryptophan 5-monooxygenase activation protein epsilon)
- SLC38A2 (solute carrier family 38 member 2)
- IGF1R (insulin like growth factor 1 receptor)
- PRKDC (protein kinase, DNA-activated, catalytic subunit)
- CALM2 (calmodulin 2)
- BICC1 (BicC family RNA binding protein 1)
- AHR (aryl hydrocarbon receptor)
- MYH9 (myosin heavy chain 9)
- CANX (calnexin)
- RRM2 (ribonucleotide reductase regulatory subunit M2)
- RPTOR (regulatory associated protein of MTOR complex 1)
- KYNU (kynureninase)
- ARID1B (AT-rich interaction domain 1B)
- DDX5 (DEAD-box helicase 5)
- CAVIN1 (caveolae associated protein 1)
- ECT2 (epithelial cell transforming 2)
- PLEC (plectin)
- EIF3H (eukaryotic translation initiation factor 3 subunit H)
- HDLBP (high density lipoprotein binding protein)
- PRRC2A (proline rich coiled-coil 2A)
- H1-2 (H1.2 linker histone, cluster member)
- SPIDR (scaffold protein involved in DNA repair)
- RHEB (Ras homolog, mTORC1 binding)
- EIF4G2 (eukaryotic translation initiation factor 4 gamma 2)
- NOLC1 (nucleolar and coiled-body phosphoprotein 1)
- YWHAZ (tyrosine 3-monooxygenase/tryptophan 5-monooxygenase activation protein zeta)
- PPP6R3 (protein phosphatase 6 regulatory subunit 3)
- HMGB2 (high mobility group box 2)
- RPS4Y1 (ribosomal protein S4 Y-linked 1)
- EFNA5 (ephrin A5)
- SEMA3C (semaphorin 3C)
- SNRNP200 (small nuclear ribonucleoprotein U5 subunit 200)
- ANLN (anillin, actin binding protein)
- CYRIB (CYFIP related Rac1 interactor B)
- BZW1 (basic leucine zipper and W2 domains 1)
- CYP1B1 (cytochrome P450 family 1 subfamily B member 1)
- CCT5 (chaperonin containing TCP1 subunit 5)
- HYOU1 (hypoxia up-regulated 1)
- SYNCRIP (synaptotagmin binding cytoplasmic RNA interacting protein)
- TRAPPC9 (trafficking protein particle complex subunit 9)
- SF3B2 (splicing factor 3b subunit 2)
- EIF4A2 (eukaryotic translation initiation factor 4A2)
- MKI67 (marker of proliferation Ki-67)
- HNRNPA1 (heterogeneous nuclear ribonucleoprotein A1)
- CYP24A1 (cytochrome P450 family 24 subfamily A member 1)
- RPL6 (ribosomal protein L6)
- HIVEP2 (HIVEP zinc finger 2)
- DST (dystonin)
- FGG (fibrinogen gamma chain)
- FUS (FUS DNA/RNA binding protein)
- CAPZA2 (capping actin protein of muscle Z-line subunit alpha 2)
- LGALS12 (galectin 12)
- NAMPT (nicotinamide phosphoribosyltransferase)
- RPL19 (ribosomal protein L19)
- SMAD2 (SMAD family member 2)
- DNAJC5 (DnaJ heat shock protein family (Hsp40) member C5)
- EEF2 (eukaryotic translation elongation factor 2)
- HNRNPAB (heterogeneous nuclear ribonucleoprotein A/B)
- IPO7 (importin 7)
- NR4A1 (nuclear receptor subfamily 4 group A member 1)
- ANXA2 (annexin A2)
- DDX3X (DEAD-box helicase 3 X-linked)
- ITGB1 (integrin subunit beta 1)
- PTGES3 (prostaglandin E synthase 3)
- POU2F1 (POU class 2 homeobox 1)
- RBM33 (RNA binding motif protein 33)
- BIRC2 (baculoviral IAP repeat containing 2)
- H1-0 (H1.0 linker histone)
- NFE2L2 (NFE2 like bZIP transcription factor 2)
- TMEM123 (transmembrane protein 123)
- RPL41 (ribosomal protein L41)
- XRCC6 (X-ray repair cross complementing 6)
- ILF2 (interleukin enhancer binding factor 2)
- TFRC (transferrin receptor)
- TOP2A (DNA topoisomerase II alpha)
- NUMA1 (nuclear mitotic apparatus protein 1)
- NQO1 (NAD(P)H quinone dehydrogenase 1)

Decreased expression (100):
- MT2A (metallothionein 2A)
- ERO1A (endoplasmic reticulum oxidoreductase 1 alpha)
- GAPDH (glyceraldehyde-3-phosphate dehydrogenase)
- IGF2 (insulin like growth factor 2)
- VIM (vimentin)
- TMSB10 (thymosin beta 10)
- P4HB (prolyl 4-hydroxylase subunit beta)
- ROBO2 (roundabout guidance receptor 2)
- IGFBP3 (insulin like growth factor binding protein 3)
- S100A6 (S100 calcium binding protein A6)
- FMNL2 (formin like 2)
- PYGL (glycogen phosphorylase L)
- RBM25 (RNA binding motif protein 25)
- FTH1 (ferritin heavy chain 1)
- HSP90AA1 (heat shock protein 90 alpha family class A member 1)
- DOCK4 (dedicator of cytokinesis 4)
- NDRG1 (N-myc downstream regulated 1)
- HLA-B (major histocompatibility complex, class I, B)
- KTN1 (kinectin 1)
- FNDC3B (fibronectin type III domain containing 3B)
- FLNB (filamin B)
- COPA (coat protein complex I subunit alpha)
- POTEF (POTE ankyrin domain family member F)
- IL6 (interleukin 6)
- LOC102724023 (glutamine amidotransferase class 1 domain containing 3B)
- ZNF207 (zinc finger protein 207)
- GOLGA4 (golgin A4)
- HLA-A (major histocompatibility complex, class I, A)
- PFN1 (profilin 1)
- GPRC5A (G protein-coupled receptor class C group 5 member A)
- ITCH (itchy E3 ubiquitin protein ligase)
- ERBIN (erbb2 interacting protein)
- ACTG1 (actin gamma 1)
- TBC1D8 (TBC1 domain family member 8)
- AKAP13 (A-kinase anchoring protein 13)
- RPL37A (ribosomal protein L37a)
- PDIA3 (protein disulfide isomerase family A member 3)
- WAC (WW domain containing adaptor with coiled-coil)
- RAB7A (RAB7A, member RAS oncogene family)
- NEMF (nuclear export mediator factor)
- CMIP (c-Maf inducing protein)
- SAMD4A (sterile alpha motif domain containing 4A)
- TAF15 (TATA-box binding protein associated factor 15)
- RPL35A (ribosomal protein L35a)
- NOP58 (NOP58 ribonucleoprotein)
- RPS6 (ribosomal protein S6)
- NFAT5 (nuclear factor of activated T cells 5)
- HMGA1 (high mobility group AT-hook 1)
- TPM4 (tropomyosin 4)
- HM13 (histocompatibility minor 13)
- KMT2E (lysine methyltransferase 2E (inactive))
- ACTN1 (actinin alpha 1)
- ACBD3 (acyl-CoA binding domain containing 3)
- SNX14 (sorting nexin 14)
- HIBADH (3-hydroxyisobutyrate dehydrogenase)
- KDM5B (lysine demethylase 5B)
- EGFR (epidermal growth factor receptor)
- SMURF2 (SMAD specific E3 ubiquitin protein ligase 2)
- RPL31 (ribosomal protein L31)
- RAB6A (RAB6A, member RAS oncogene family)
- BIRC6 (baculoviral IAP repeat containing 6)
- SRP54 (signal recognition particle 54)
- SERPINE2 (serpin family E member 2)
- UBA6 (ubiquitin like modifier activating enzyme 6)
- MYADM (myeloid associated differentiation marker)
- EGR1 (early growth response 1)
- UGCG (UDP-glucose ceramide glucosyltransferase)
- GGNBP2 (gametogenetin binding protein 2)
- RPL9 (ribosomal protein L9)
- HDGF (heparin binding growth factor)
- ITGB5 (integrin subunit beta 5)
- GLG1 (golgi glycoprotein 1)
- SEC31A (SEC31 homolog A, COPII component)
- PDE8A (phosphodiesterase 8A)
- TMEM87A (transmembrane protein 87A)
- ARF4 (ARF GTPase 4)
- BASP1 (brain abundant membrane attached signal protein 1)
- SBF2 (SET binding factor 2)
- PITPNC1 (phosphatidylinositol transfer protein cytoplasmic 1)
- SLMAP (sarcolemma associated protein)
- RBPJ (recombination signal binding protein for immunoglobulin kappa J region)
- MAP3K2 (mitogen-activated protein kinase kinase kinase 2)
- RPS12 (ribosomal protein S12)
- RAB2A (RAB2A, member RAS oncogene family)
- PTPN12 (protein tyrosine phosphatase non-receptor type 12)
- LDHA (lactate dehydrogenase A)
- MLLT10 (MLLT10 histone lysine methyltransferase DOT1L cofactor)
- IER3 (immediate early response 3)
- RABGEF1 (RAB guanine nucleotide exchange factor 1)
- IGFBP4 (insulin like growth factor binding protein 4)
- GORASP2 (golgi reassembly stacking protein 2)
- PUM2 (pumilio RNA binding family member 2)
- KPNB1 (karyopherin subunit beta 1)
- PSMA7 (proteasome 20S subunit alpha 7)
- TANC2 (tetratricopeptide repeat, ankyrin repeat and coiled-coil containing 2)
- UBASH3B (ubiquitin associated and SH3 domain containing B)
- CFDP1 (chromatin remodeling protein CFDP1)
- CSNK1A1 (casein kinase 1 alpha 1)
- RSF1 (remodeling and spacing factor 1)
- CCNL1 (cyclin L1)

Gene list: S-Adenosyl-L-methionine (disulfate tosylate)_NCI-H2030
S-Adenosyl-L-methionine (disulfate tosylate) perturbation in NCI-H2030 cell line (Tahoe Therapeutics)
